# CPC015 A549 24H-mdl 29951-10.0

Organism: Homo sapiens
Source: Enrichr library LINCS L1000 Chem Pert
Set type: genes differentially expressed after treatment with a drug or compound
Resource: https://clue.io/

Up-regulated or higher (27):
IFNA2, INHBE, AMPD2, ATXN7L1, CIB2, CASP10, KRT31, FGA, CYP2A6, ZYX, BAZ2A, ZNF862, ATP6V1D, AGPAT4, ADAM10, FPGS, CD40, PAGR1, AP3S2, ARL6IP4, CASP6, ZSCAN12, ARHGAP25, ASMT, ATG12,
HCG4B, CCKBR

Down-regulated or lower (46):
- TRPM3 (transient receptor potential cation channel subfamily M member 3)
- GCLC (glutamate-cysteine ligase catalytic subunit)
- CDH3 (cadherin 3)
- DNAI2 (dynein axonemal intermediate chain 2)
- CTSE (cathepsin E)
- CRTAP (cartilage associated protein)
- HLTF (helicase like transcription factor)
- IPO7 (importin 7)
- FBXO9 (F-box protein 9)
- WASHC4 (WASH complex subunit 4)
- GUF1 (GTP binding elongation factor GUF1)
- ANK1 (ankyrin 1)
- GMDS (GDP-mannose 4,6-dehydratase)
- CCHCR1 (coiled-coil alpha-helical rod protein 1)
- RREB1 (ras responsive element binding protein 1)
- EVI5 (ecotropic viral integration site 5)
- EXT1 (exostosin glycosyltransferase 1)
- KCNMA1 (potassium calcium-activated channel subfamily M alpha 1)
- ITGA8 (integrin subunit alpha 8)
- PPP1R14B (protein phosphatase 1 regulatory inhibitor subunit 14B)
- CRYGB (crystallin gamma B)
- HSPG2 (heparan sulfate proteoglycan 2)
- CALM1 (calmodulin 1)
- INF2 (inverted formin 2)
- CYBB (cytochrome b-245 beta chain)
- HTR5A (5-hydroxytryptamine receptor 5A)
- AVEN (apoptosis and caspase activation inhibitor)
- ZNF329 (zinc finger protein 329)
- TBC1D1 (TBC1 domain family member 1)
- IGHM (immunoglobulin heavy constant mu)
- PHC1 (polyhomeotic homolog 1)
- CORO1A (coronin 1A)
- HNRNPH2 (heterogeneous nuclear ribonucleoprotein H2)
- PSMD10 (proteasome 26S subunit, non-ATPase 10)
- TUBB6 (tubulin beta 6 class V)
- CCL5 (C-C motif chemokine ligand 5)
- YIPF1 (Yip1 domain family member 1)
- ASIC2 (acid sensing ion channel subunit 2)
- HMBS (hydroxymethylbilane synthase)
- CYLD (CYLD lysine 63 deubiquitinase)
- EID1 (EP300 interacting inhibitor of differentiation 1)
- DICER1 (dicer 1, ribonuclease III)
- HSP90B1 (heat shock protein 90 beta family member 1)
- ARID4B (AT-rich interaction domain 4B)
- ZNF586 (zinc finger protein 586)
- GNPAT (glyceronephosphate O-acyltransferase)
